Adenosine_NCI-H460
Homo sapiens, Harmonizome dataset Tahoe Therapeutics Tahoe 100M Perturbation Atlas

Adenosine perturbation in NCI-H460 cell line (Tahoe Therapeutics)

Set type: drug perturbation
Association: gene-drug perturbation associations by differential expression of gene following drug perturbation
Measurement: gene expression by RNA-seq

Increased expression (100):
PM20D1, CDH11, GRAMD1B, PDE10A, DST, SPTBN1, FN1, PDLIM5, PITPNC1, EEF1A1, COL8A1, EEF2, ADARB2, SMOC1, GDA, EPB41L3, CTIF, COL4A5, RPH3AL, TNFAIP3, CD109, COL5A2, ZEB2, AKAP13, DYNC1H1,
NPAS2, BCAR3, PCBP3, RAB3B, PRRC2C, TRIO, KYNU, DCBLD2, SH3KBP1, ESYT2, INHBA, RPS3, COL4A6, DOCK4, HSPA8, FLNB, DOCK5, FMNL2, CEP72, NAMPT, RASSF8, MAFK, TBXT, BASP1, MYH9,
LAMC1, EZR, LAMA5, NCOR2, ATP2B1, DUSP4, ELL2, MSN, ITPK1, NR4A1, BMP6, NRCAM, CD44, TSC22D1, ATXN1, TM4SF1, PPFIBP1, MACF1, ADGRD1, FNDC3A, TNFRSF19, SAMD4A, FAT1, TBC1D8, FLNA,
WWTR1, ALPK2, ITPRID2, EIF4H, SFTPA2, NTN4, MFSD12, VEGFA, RPS18, CASP7, SRRM2, UBAP2L, SVIL, IGF1R, MAML3, PRELID2, EIF3A, BNIP3, RGS2, NCAM1, ITGA2, SPOCK1, SLC39A8, CRLF2, EIF4B

Decreased expression (100):
- HSP90B1 (heat shock protein 90 beta family member 1)
- GAPDH (glyceraldehyde-3-phosphate dehydrogenase)
- HSPA5 (heat shock protein family A (Hsp70) member 5)
- PDE4D (phosphodiesterase 4D)
- CD55 (CD55 molecule (Cromer blood group))
- PDE3A (phosphodiesterase 3A)
- EFNA5 (ephrin A5)
- VIM (vimentin)
- NALF1 (NALCN channel auxiliary factor 1)
- CANX (calnexin)
- RBMS3 (RNA binding motif single stranded interacting protein 3)
- DPP10 (dipeptidyl peptidase like 10)
- SCD (stearoyl-CoA desaturase)
- PDIA3 (protein disulfide isomerase family A member 3)
- SOD2 (superoxide dismutase 2)
- SEMA3A (semaphorin 3A)
- RPS24 (ribosomal protein S24)
- P4HB (prolyl 4-hydroxylase subunit beta)
- HSPD1 (heat shock protein family D (Hsp60) member 1)
- MDM2 (MDM2 proto-oncogene)
- NCKAP5 (NCK associated protein 5)
- IGFBP3 (insulin like growth factor binding protein 3)
- ASH1L (ASH1 like histone lysine methyltransferase)
- SMYD3 (SET and MYND domain containing 3)
- CXCL8 (C-X-C motif chemokine ligand 8)
- RPL35A (ribosomal protein L35a)
- PTMA (prothymosin alpha)
- PLCB1 (phospholipase C beta 1)
- PLEKHA5 (pleckstrin homology domain containing A5)
- ATP1B3 (ATPase Na+/K+ transporting subunit beta 3)
- NBEAL1 (neurobeachin like 1)
- ZC3HAV1 (zinc finger CCCH-type containing, antiviral 1)
- VDAC1 (voltage dependent anion channel 1)
- ARID4B (AT-rich interaction domain 4B)
- LIMCH1 (LIM and calponin homology domains 1)
- MORF4L2 (mortality factor 4 like 2)
- RPLP1 (ribosomal protein lateral stalk subunit P1)
- GNAS (GNAS complex locus)
- CADM2 (cell adhesion molecule 2)
- BIRC6 (baculoviral IAP repeat containing 6)
- NUFIP2 (nuclear FMR1 interacting protein 2)
- RAB1A (RAB1A, member RAS oncogene family)
- NCAM2 (neural cell adhesion molecule 2)
- PHLDA1 (pleckstrin homology like domain family A member 1)
- RPS25 (ribosomal protein S25)
- LSAMP (limbic system associated membrane protein)
- SEC31A (SEC31 homolog A, COPII component)
- DIAPH2 (diaphanous related formin 2)
- MAGT1 (magnesium transporter 1)
- ADGRB3 (adhesion G protein-coupled receptor B3)
- GFPT1 (glutamine--fructose-6-phosphate transaminase 1)
- S100A6 (S100 calcium binding protein A6)
- SLC16A6 (solute carrier family 16 member 6)
- MKLN1 (muskelin 1)
- VCL (vinculin)
- RPL39 (ribosomal protein L39)
- IARS1 (isoleucyl-tRNA synthetase 1)
- TMSB10 (thymosin beta 10)
- HSP90AB1 (heat shock protein 90 alpha family class B member 1)
- RPS6 (ribosomal protein S6)
- RPS23 (ribosomal protein S23)
- SOX6 (SRY-box transcription factor 6)
- FBXO11 (F-box protein 11)
- S100A10 (S100 calcium binding protein A10)
- TKT (transketolase)
- PTPRD (protein tyrosine phosphatase receptor type D)
- TAX1BP1 (Tax1 binding protein 1)
- STARD4 (StAR related lipid transfer domain containing 4)
- GOLGA4 (golgin A4)
- MARCHF1 (membrane associated ring-CH-type finger 1)
- CDK13 (cyclin dependent kinase 13)
- NCOA7 (nuclear receptor coactivator 7)
- PDE1C (phosphodiesterase 1C)
- PCDH15 (protocadherin related 15)
- TFPI2 (tissue factor pathway inhibitor 2)
- LOC112694756 (uncharaterized LOC112694756)
- SPDYA (speedy/RINGO cell cycle regulator family member A)
- SCN3A (sodium voltage-gated channel alpha subunit 3)
- LMAN1 (lectin, mannose binding 1)
- ZNF804A (zinc finger protein 804A)
- ZCCHC7 (zinc finger CCHC-type containing 7)
- DLGAP1 (DLG associated protein 1)
- GALNT15 (polypeptide N-acetylgalactosaminyltransferase 15)
- BZW2 (basic leucine zipper and W2 domains 2)
- SLC25A37 (solute carrier family 25 member 37)
- NAP1L1 (nucleosome assembly protein 1 like 1)
- KCNE4 (potassium voltage-gated channel subfamily E regulatory subunit 4)
- DPYD (dihydropyrimidine dehydrogenase)
- AGAP1 (ArfGAP with GTPase domain, ankyrin repeat and PH domain 1)
- MAML2 (mastermind like transcriptional coactivator 2)
- USP34 (ubiquitin specific peptidase 34)
- ASCC3 (activating signal cointegrator 1 complex subunit 3)
- PAPSS2 (3'-phosphoadenosine 5'-phosphosulfate synthase 2)
- GNGT1 (G protein subunit gamma transducin 1)
- LRPPRC (leucine rich pentatricopeptide repeat containing)
- POTEF (POTE ankyrin domain family member F)
- RPS8 (ribosomal protein S8)
- AGR2 (anterior gradient 2, protein disulphide isomerase family member)
- RPS16 (ribosomal protein S16)
- AHNAK (AHNAK nucleoprotein)
